BRD-K00816165_-666_HT29_6.0_h_10.0_um
Homo sapiens, Harmonizome dataset LINCS L1000 CMAP Signatures of Differentially Expressed Genes for Small Molecules

Set type: small molecule perturbation
Association: gene-small molecule associations by differential expression of gene following small molecule perturbation
Measurement: gene expression by L1000 assay

Increased expression (15):
- SELENOP (selenoprotein P)
- HLA-DQA1 (major histocompatibility complex, class II, DQ alpha 1)
- TNPO1 (transportin 1)
- IFI27 (interferon alpha inducible protein 27)
- 1060P11.3
- SPON2 (spondin 2)
- CORO1A (coronin 1A)
- SERPINB13 (serpin family B member 13)
- IGL (immunoglobulin lambda locus)
- REG3A (regenerating family member 3 alpha)
- GSTA4 (glutathione S-transferase alpha 4)
- MARCHF6 (membrane associated ring-CH-type finger 6)
- SERPING1 (serpin family G member 1)
- IGFBP2 (insulin like growth factor binding protein 2)
- KRT6A (keratin 6A)

Decreased expression (16):
FBP1, NT5E, SULT1A1, CD24, ADD3, SULF1, HTRA1, BGN, DKK1, CCN2, EIF5, RPS11, EVI2A, TMT1A, FN1, ACTA2
